Organism: Homo sapiens
Source: Harmonizome dataset Tahoe Therapeutics Tahoe 100M Perturbation Atlas
Set type: drug perturbation
Association: gene-drug perturbation associations by differential expression of gene following drug perturbation
Measurement: gene expression by RNA-seq

Increased expression (100):
FN1 POTEF PABPC1 PTMA HSP90AB1 HSP90B1 FTL HSPA5 BHLHE40 HSP90AA1 MYH9 SLC38A1 ASPH S100A6 RPL4 HNRNPA1 NAMPT EEF2 CCNL1 NPM1 GARS1 TMSB4X MAL2 LOC112694756 CALR
RNF145 TMSB10 TOP2A RBM25 SCD NFKBIA SREK1 HMGB2 HMGA1 RPL35A ELF3 PCBP2 YBX1 RPL3 PEG10 MAP4K5 KMT2E EIF1 HNRNPDL RACK1 RPS12 ADAM9 PRRC2C RPL8 MATR3
RPS8 RPS3 PAPOLA APLP2 RPS6 FTH1 GOLGA4 RBPJ MSMO1 RPL5 LRRFIP2 CSDE1 HIF1A HDGF EEF1G RPS23 SETD5 RPL12 USP3 DHX9 MSN SET LDHB AREG DSTN
NAP1L1 TPM3 RPS19 RPL9 NUP58 RRAS2 HSPA9 RPL7 RPLP2 NACA RPL23 PTP4A2 HSPA8 RPLP0 TFG FXR1 DCBLD2 NUCKS1 PLAU EIF3A YTHDC1 RPL32 VIM KRT18 TOP1

Decreased expression (100):
ITGA2, LPP, SAMD4A, PARP14, NDRG1, EXT1, ZSWIM6, AHNAK, STAT1, LIMCH1, EFNA5, GRB10, WSB1, RNF213, IFI16, NAV2, DDX60, IGFBP3, PDLIM5, FBXO32, RIGI, ZBTB20, TRIO, DDX60L, ACTG1,
RAI14, LAMC2, LAMB3, EIF2AK2, MX2, TEAD1, SP100, MX1, FHIT, INPP4B, GOLGB1, AHNAK2, MAML2, PLSCR1, ATXN1, ATP11A, RAD51B, VCL, ARHGEF3, LMO7, MYO6, OAS3, MAP3K13, SMAD3, ZC3HAV1,
MYO1E, AGAP1, TANC2, PLEC, MACF1, P4HA1, PATJ, IFIT3, AP3B1, IFIH1, OAS2, RRBP1, ITGA3, MBOAT2, SPATS2L, ERRFI1, OGA, CTNND1, ARHGAP5, IFI6, FBXO34, ARHGAP20, ETV6, AKAP13, RCOR1,
IGF2BP2, MICAL3, AFF1, FNIP1, EXOC4, CCSER1, FLNB, PPP2R3A, SEMA4B, TBC1D22A, BZW1, PRKCA, FRMD5, ZNF217, INTS6, ABCA1, MCU, PICALM, IFI44L, PLOD2, RBMS3, SAMD12, ABL2, PALLD, LRCH3

Gene set: Vortioxetine_NCI-H2347
Vortioxetine perturbation in NCI-H2347 cell line (Tahoe Therapeutics)
